Silenced gene: PUM3
Species: Homo sapiens
Database: CM4AI KOLF21J CRISPRi Gene Perturbation Atlas, Harmonizome

Up-regulated genes (256):
ABCC3, ABCC9, ABCG5, ABHD15, ABI3, ACRBP, ADAMTSL2, ADAP1, ADGRG1, ADGRG3, ADIRF, ADTRP, AGR2, AGXT2, AIPL1, AKR1C2, ANKZF1, AP3B2, APLN, ARFRP1, ARL13A, ASB4, ASCL5, ATP13A4, AZU1,
B3GALT2, BCO1, BHLHA15, C11orf91, C12orf71, C1orf87, C20orf203, C22orf31, C4orf17, CA1, CABS1, CAGE1, CAPN11, CARD6, CATSPERZ, CBX4, CBY1, CCNA1, CENPC, CEP112, CES4A, CHGA, CLEC12A, CLEC6A, CMKLR1,
CMTM2, COX7A1, CROCC2, CUL5, CXCR6, CYP26C1, CYP2C19, CYP3A43, CYP4F22, CYSLTR1, DCST1, DNAH10, DNAJC22, DUSP12, DYNC2H1, EDA2R, EFCAB12, EFHB, ELK4, ENPP6, EPHX4, EPM2AIP1, ERVV-2, ESR1, FAM186B,
FBXL22, FBXO10, FBXO24, FERMT3, FNDC1, FOSB, FOXA2, FOXG1, FSD2, FXYD1, GABRA6, GAD1, GAD2, GALNT2, GDF6, GFOD1, GHRH, GIPC3, GJA4, GPBP1L1, GPR150, GRAP2, GREP1, GRIA2, H1-6,
H3-7, H4C12, HEPHL1, HIGD1C, HJV, HSPB9, HTR1B, HTR2A, IL2RA, IL2RB, IL31RA, INSL6, INSYN2B, IP6K3, IRF5, ISLR2, ITGAM, ITGB7, KAZALD1, KCNJ1, KLHL22, KRTAP12-2, LCN15, LGALS7B, LGI1,
LHFPL7, LHX1, LMLN, LOC124900192, LRP1B, LRRC14, LTF, MAS1, MC5R, MCHR1, MESP1, MISP, MMAB, MS4A12, MSH5, MUC19, MYH3, MYO16, MYO1G, NEMF, NKX3-1, NOG, NPAP1, NPIPA8, NR0B1,
NR1H4, NUTM2D, NUTM2G, NWD1, OOSP3, OR10A2, OR2AG1, OR2B6, OTUD6A, OXGR1, P2RX1, P4HB, PAX9, PCDHGA12, PCDHGA9, PCDHGB2, PCDHGC3, PDCL2, PEX12, PGA5, PKD2, PKLR, PLA2G5, PNPLA1, PPP1R3C,
PRH1-TAS2R14, PSCA, PSMA8, PTBP3, PTGDS, PTGFR, PTH1R, PTPN3, PWWP3B, RAB1A, RAMP1, RAPGEF2, RBM7, RFPL2, RGPD3, RGS22, RNF123, RORC, RP1L1, RRM2B, SAV1, SCG2, SDR16C5, SERPINA10, SERPINB5,
SHISAL2A, SIX2, SLC18B1, SLC39A5, SLIT2, SLITRK1, SMIM17, SMIM5, SMN1, SOHLH1, SPEF2, SPRED2, SPSB4, SPTLC2, SRPK3, ST8SIA6, STAC3, STRC, STYXL2, SUCLA2, SYT15, SYTL3, TBX20, TEP1, TEX53,
TFAP2A, TIGD3, TMEM121B, TMEM132E, TMPRSS12, TNFRSF14, TNFRSF6B, TOPAZ1, TRPT1, TSNARE1, TSNAXIP1, TTC16, TTC17, TUBA3D, VSTM2L, VTN, VXN, WDHD1, WDR37, WDR64, WDR87, WEE2, WFDC8, WNK4, ZACN,
ZC3H18, ZEB2, ZMYND8, ZNF662, ZNF684, ZNF804A
